# Pancreas Principally Acinar Ptf1A GSE70542 1

Organism: Mus musculus
Source: Enrichr library RNAseq Automatic GEO Signatures Mouse
Set type: genes differentially expressed between conditions of a GEO RNA-seq study

Up-regulated or higher (250):
9130230L23Rik, AA986860, AC149090.1, Acadl, Acot1, Actg1, Adamts15, Adck5, Adcy6, Adgrg1, Adipor2, Agmo, Ahcyl2, Alcam, Aldh3a2, Ankzf1, Anpep, Anxa4, Apobec3, App, Asph, Atp5if1, Atp8b1, B4galt4, Babam2,
BC021891, Bltp3b, Blvrb, Bmpr1a, Brms1, Btbd3, C1ra, Ca11, Casz1, Cat, Cbr1, Ccni, Cd24a, Cd81, Cdk19, Cdo1, Cep85, Chd3, Chd9, Chdh, Chia1, Chp1, Cib1, Ckap4, Clic1,
Clu, Cnbd2, Col14a1, Cox17, Cp, Cpeb2, Cpm, Cthrc1, Ctnnd1, Ctsb, Ctsh, Cyba, Cygb, Cyp2s1, Cyp4v3, Cystm1, Czib, Dbi, Dglucy, Dnajc22, Dtx3, Dtx4, Ech1, Ehd1, Ehf,
Eml1, Enc1, Epcam, Ephx1, Errfi1, Fam234b, Fblim1, Fbxo32, Fermt1, Filip1l, Frmd4b, Furin, Gabbr1, Gale, Gde1, Ghr, Gkn3, Glul, Gm10157, Gm12892, Gm2a, GM43796, Gmds, Golim4, Golm1,
Gpd2, Grb7, Gstm5, Gtpbp2, Habp2, Hadha, Hmgcs2, Hnf4a, Hpgd, Hsd17b11, Ifi27l2b, Ift122, Igf1r, Igfbp4, Igfbp5, Ints6l, Irf2bp2, Itih2, Itln1, Itm2b, Itpr2, Kcnj15, Kcnq1, Kit, Klhdc8b,
Kmt2e, Lamb3, Lrch1, Lrig1, Lum, Lurap1l, Ly6e, Lzts2, Maged2, Man2b1, Map3k12, Map7d1, Me3, Mecom, Cblif, Miga1, Mlph, Mrpl16, Muc1, Myadm, Myrf, Naip6, Nedd4l, Nfe2l2, Nfkbiz,
Niban2, Nicn1, Nipsnap1, Nr4a2, Nsmf, Pafah2, Palld, Pamr1, Parva, Pbx1, Pepf, Pgc, Pgcka1, Phyh, Pigr, Pik3c2a, Pik3r1, Pisd-ps1, Plekha6, Plekhb2, Plpbp, Pls1, Pls3, Plxnb1, Pmm1,
Pnisr, Pnpo, Prag1, Prdx1, Prkag1, Prom1, Prr15l, Prss23, Ptgr1, Reg3b, Reg3g, Rigi, Rnpc3, Rps6ka1, Scara3, Sctr, Sec23b, Secisbp2l, Selenop, Sema4g, Serinc2, Sfi1, Spp1, Shisa2, Shroom1,
Slc1a2, Slc22a29, Slc25a21, Slc35a3, Slc44a3, Slc44a4, Slc9a2, Slc9a4, Smim3, Smpd2, Soat1, Sorbs3, Sord, Sowahb, Sox9, Srr, St6galnac2, Stx3, Tagln2, Tank, Thbs1, Tle4, Tm9sf3, Tmc7, Tmem51,
Tmem63a, Tmem98, Tmprss2, Tnrc6a, Tox, Tpk1, Tpm3, Tppp3, Trim2, Trim24, Trp53inp1, Tspan1, Ttll7, Ttr, Txndc12, Usp54, Vgll4, Vill, Vps37c, Vsig2, Wee1, Wipi1, Wwp1, Ypel2, Zfp467

Down-regulated or lower (250):
Oscp1 Cracdl Parm1 Psmd6 Ube2f Gm21244 Pde2a Spint1 Larp1 Pcbp4 Amotl2 Dtnb Lxn Kdm1b Npy1r Stk40 Qtrt1 Fhip1a Dagla Jmjd6 Klk1b8 Stxbp5 Ctrc Large2 Wwc1
Atf6 Chst2 Orai2 Extl1 Ifrd1 Fgf21 Cabp1 4833439L19Rik Rnf8 Ptger3 Gls2 Gck Mgat1 Atg9b Iah1 Rdh11 Padi1 Svip Angptl8 Tmed11 Cebpa Slc35h1 Clec11a Mef2d Inpp1
Socs7 Cyp39a1 Olfm2 Tspan5 Pde6a Xylt1 Gch1 Slc66a2 Stc2 Mapt Vegfb Sardh Zfc3h1 Cldn9 Rragd Extl3 Odc1 P2ry14 Pomgnt2 Adora1 Esr1 Map2 Pitpnm2 Pipox Dmxl2
Cbs Ctsl Msrb1 Matn4 Rnase2b Pde8b Prpsap1 Cacna2d2 Ubr2 Kirrel2 Dap Clock Lin37 Cldn10 Acacb Slc16a6 Slc1a3 Mro Psmb10 Lars2 Slc7a3 Serpinb1a Rap1gap2 Dhrs3 Crlf1
Gcat Adap2 Ceacam1 Dym Uap1l1 Vipr1 Tmem150a Fkbp11 Cbfa2t3 Ero1b Whrn Tollip GM20390 Mpv17l Nucb2 Eif4ebp1 Polr3k Akt1 Kcnh1 Qdpr Gnl3 Cdc42se1 Agbl1 Otud3 Snd1
Tbc1d30 Tnfaip8 Gnmt Susd2 Slc26a6 Kidins220 Atp5mc1 Slc25a22 Cyfip2 Klk1b3 Rras2 Nuak1 Ass1 Zbtb18 Smox Coq10a Slco4a1 Grk1 Uchl5 Nup62cl Sun1 Klf15 Rims4 Nceh1 Gm10275
Hgh1 Dusp3 Nnt Ptprj Tmem63b Pck2 Fut1 Arl4a Gm7993 Syngr2 Erf Shank1 Unc5a Gal Pdk1 Cryab Atf5 Nomo1 Washc5 Sptbn2 Mcrip2 Vtn Sox6 Tc2n Fyn
Tom1l1 Ppan Tcte2 Kcnd3 Mat1a Gjb2 Klhdc7a Gfi1 Il22ra1 Camk1d Cacna1a Lfng Bok Plk2 Sox7 Gjb1 H3c15 Arhgap26 Reep5 Kcnip2 Entpd1 Klhdc8a Pgf Qsox2 Camkk1
Ric1 BB114814 Ttyh1 Sack1f Ell2 Dbt Ostm1 Dtx1 Cebpg Nr5a2 Kcmf1 Fgl2 Homer2 Galnt6 Ormdl3 Bmp3 Itprid2 Fam117a Lcat Ndrg1 Phf10 Plxnd1 Cdcp3 Gna14 Tuba4a
Appl2 Gbgt1 Asl Myo16 Gpsm1 Iglon5 Spns2 Bcl2l2 Klk1b11 Rrs1 Rbfa Sdr9c7 Gcnt1 Fat3 Zcwpw1 St6galnac4 Ptf1a Padi2 Pcbd1 Nab1 Gdpd5 Mtmr10 Psat1 Arhgef10l Tmem120b

Study: GSE70542
